Identify Originating Orphan Cgis GSE123951 2
Mus musculus, Enrichr library RNAseq Automatic GEO Signatures Mouse

Study: GSE123951
Set type: genes differentially expressed between conditions of a GEO RNA-seq study

Up-regulated or higher (250):
Actl6a, Adgrv1, Antxr2, Aspm, Atp6-ps, B3gnt5, Baz1a, BC055324, Brca1, Bub1, Bub1b, Capza1-ps1, Cbx1, Ccna2, Ccnb1, Ccnd2, Cd24a, Cdca2, Cdca7, Cdca7l, Cdh1, Cdk1, Cdk4, Cdkn1c, Cdon,
Cenpe, Cenpf, Cep55, Ckap2, Ckap2l, Cks1b, Cks2, Clspn, Col18a1, Crabp1, Crabp2, Csrp2, Cxcr4, Cyp26a1, Dbf4, Dhfr, Dkc1, Dlgap5, Dtl, Dynlt1b, Ect2, Ercc6l, Erdr1x, Erh, Exo1,
F2r, Fbxo5, Fignl1, Fndc3c1, Fzd10, Gas1, Gins2, Gjc1, Gm10108, Gm10156, Gm10182, Gm10259, GM10718, GM10800, Gm2223, Gm2974, Gm3558, Gm5641, Gmnn, Golm1, Gpc3, Grb10, H1f1, H1f3, H1f4,
H1f5, H2ac10, H2ac11, H2ac12, H2ac13, H2ac15, H2ac19, H2ac20, H2ac22, H2ac4, H2ac7, H2af-ps2, H2ax, H2az1, H2bc12, H2bc18, H2bc7, H2bc8, H4c1, H4c2, H4c6, Hat1, Hdac1-ps, Hells, Hes1,
HIST1H2AP, Hmgb2, Hmgn1, Hmgn2, Hmgn2-ps, Hmmr, Hnrnpf, Hoxa5, Hoxb2, Hoxb3, Hoxb4, Hoxd4, Hspe1, Igf2, Igf2bp1, Igf2bp2, Igf2bp3, Igfbpl1, Jpt2, Kif11, Kif15, Kif18a, Kif20a, Kif20b, Kif23,
Kif2c, Kif4, Knl1, Knstrn, Kntc1, Krt18, Krt8, Lamtor3l, Lmnb1, Lyar, Magoh, Marcksl1, Mastl, Mcm10, Mcm2, Mcm3, Mcm4, Mcm5, Mcm6, Mcm7, Mdk, Meis1, Melk, Mest, Mex3a,
Mid1, Mis18bp1, Mki67, Mtrnr2l7, Mycn, Nasp, Ncapg, Ncapg2, Ncaph, Ndc80, Nedd9, Nhlh2, Npm1, Nsa2, Nt5dc2, Nuf2, Nusap1, Pa2g4, Pawr, Pax3, Pbk, Pclaf, Pdpn, Peg12, Pi4k2b,
Pole, Pou4f1, Prc1, Prtg, Ptma, Racgap1, Rad51ap1, Rai14, Rbl1, Rbp1, Rcn3, Rcor2, Rest, Rfc4, Rnd3, RP23-74O12.8, Rpl12, Rpl13a, Rpl14-ps1, Rpl15-ps2, Rpl17-ps8, Rpl18a, Rpl21, Rpl22, Rpl23,
Rpl26, Rpl30, Rpl31-ps8, Rpl36a, Rps18, Rps2, Rps26, Rps3a2, Rps3a3, Rps6ka6, Rrm2, Ruvbl2, Sdc1, Sem1, Sgo2a, Shcbp1, Sinhcaf, Siva1, Skap2, Skp2, Slc38a4, Smarce1, Smc2, Smc4, Sox11,
Sox4, Spc25, Spdl1, Tcf3, Tead2, Tmem123, Tmpo, Tmsb10, Top2a, Topbp1, Tpm4, Tpt1, Tpt1-ps3, Tpx2, Trim71, Ttk, Tubb2b, Uhrf1, Vcan, Vim, Blm, Wdhd1, Ybx1, Zfp568, Zscan4f

Down-regulated or lower (250):
6430548M08Rik, Aatk, Acsl6, Adam22, Adarb1, Adcy1, Adcy5, Adgrb3, Agap2, Aldoc, Amph, Anks1b, Arfgef3, Arhgap26, Arhgef9, Arpp21, Atp1a2, Atp1a3, Atp2b2, Atp2b3, Atxn1, Brinp2, Ca10, Ca8, Cacna1e,
Cacnb4, Cadm2, Cadps2, Caln1, Camk2b, Camk4, Camkv, Cbln3, Chd5, Ckmt1, Clstn3, Clu, Cnr1, Cntn1, Cntnap2, Cpe, Cplx1, Cplx2, Cracdl, Csmd1, Csmd3, Cx3cl1, D430041D05Rik, Dclk1, Ddn,
Dgkb, Dgki, Diras2, Dlg2, Dlgap1, Dmtn, Dnajc6, Dnm1, Dnm3, Dock3, Dpp10, Dpp6, Dync1i1, Dzank1, Eef1a2, Elmod1, Endod1, Eno2, Enpp2, Enpp5, Epha6, Ermn, Fam81a, Fgf12, Fgf14,
Frrs1l, Gabbr1, Gabbr2, Gabra1, Gabrb2, Gabrg2, Gad1, Gad2, Gas7, Glrb, Gpm6a, Gpm6b, Gpr158, Gpr26, Gpr88, Gria1, Gria2, Gria3, Gria4, Grik2, Grin1, Grin2a, Grin2b, Grm1, Grm5,
Gucy1b1, Hcn1, Hecw1, Hpcal4, Ipcef1, Jakmip1, Kcna2, Kcnab1, Kcnd2, Kcnh7, Kcnj3, Kcnq2, Kif1a, Kif5a, Lgi1, Lonrf2, Lrfn5, Lrp1b, Lrrc7, Lrrk2, Lsamp, Lynx1, Mal, Mal2, Map1a,
Mapk10, Mapt, Mctp1, Mef2c, Mmd2, Mobp, Mag, Myt1l, Nalcn, Napb, Nat8l, Ncam2, Ncdn, Ndrg2, Ndrg4, Nebl, Nefh, Negr1, Nlgn3, Cnp, Nptx1, Nptxr, Nrxn1, Nrxn3, Nsf,
Ntm, Ntrk2, Olfm3, Opcml, Pcdh9, Pcsk2, Pde4b, Pex5l, Phactr1, Phf24, Plcb1, Plp1, Plppr4, Pnma8b, Ppfia2, Ppp2r2c, Mbp, Prkar1b, Prkcb, Psd3, Ptk2b, Ptprn2, Ptprt, Ptprz1, Rab3c,
Rapgef4, Rasgrf1, Rasgrf2, Rasgrp1, Rbfox1, Reln, Reps2, Rgs4, Rgs5, Rgs7bp, Rims1, Ryr2, Ryr3, Scg2, Scn1a, Scn2a, Scn2b, Scn4b, Scn8a, Selenop, Sfxn5, Shc3, Sirpa, Slc12a5, Slc17a6,
Slc17a7, Slc1a1, Slc24a2, Gda, Slc2a13, Slc4a4, Slc6a1, Slc6a17, Slc7a14, Slitrk4, Snap25, Snap91, Snhg11, Sntg1, Sorl1, Sphkap, Sptb, Sptbn4, Stxbp5l, Sv2a, Sv2b, Syn2, Syne1, Syngr1, Syp,
Syt1, Syt13, Syt2, Syt4, Tenm1, Tenm2, Tlcd4, Tmem130, Tmem132b, Tmod2, Tmtc1, Tnik, Tppp, Trank1, Trf, Tspoap1, Ttll7, Tuba4a, Unc13a, Unc13c, Unc80, Vsnl1, Vstm2a, Vxn, Zfp365
